SLC43A1
Homo sapiens, CM4AI KOLF21J CRISPRi Gene Perturbation Atlas, Harmonizome

Up-regulated genes (211):
ABCB1, ACOX2, ADAMTS9, ADGB, ADGRD1, AKAP13, AKR1B1, ALDH1A1, ALOX15B, AMBP, AP2A1, AQP4, ARGFX, ATAD3C, AVIL, BAIAP3, BCL2A1, BMP2K, BMX, BTNL2, C11orf87, C2CD4B, C2orf72, C2orf78, C8orf90,
CA5A, CACNG1, CALHM6, CALR3, CBLN2, CD28, CD53, CEBPA, CHADL, CHAF1A, CHRM1, CHTF8, CLDN34, CLEC4C, CLEC6A, CLNK, COLEC10, COXFA4L2, CPLX1, CRH, CST7, CTF1, CTSF, CXCL2, CXCR4,
CYP26A1, CYP27B1, CYP2B6, CYP2D6, DAAM1, DEDD2, DEFB131B, DNAAF1, DRD5, DUSP13B, DUSP15, EAPP, EMILIN1, ENTPD2, ERFE, ETNPPL, EXOC1L, F7, FAM216B, FAM90A26, FAM9B, FOLR1, GAD1, GALR3, GATA6,
GDF10, GJD2, GLYCTK, GOLGA6L7, GPRASP3, GRAP, GREP1, GRIA4, GUCY2F, GZMM, H1-6, HAL, HHEX, HIC1, HMGCS2, HTR1E, HTR3A, HTR3E, IER5L, IFI30, IL1R1, IL33, IP6K3, IRX1, KCND3,
LAMA1, LAMB2, LGALS7B, LHX1, LIN28A, LIPH, LMNTD1, LOC124906010, LOXL4, LRRC10B, LRRC43, LRRC46, LRRC73, LRTM2, LY6G6C, MAGIX, MAPK1IP1L, MEIKIN, MFAP5, MIB2, MICA, MISP, MMP12, MORF4L2, MR1,
MRPS9, MSX1, MUC19, MUC20, MYZAP, NAAA, NHLRC4, NR1H4, NTRK2, NUTM2A, OAZ3, OCM, OLFM4, OPRK1, OPRL1, OR10A4, OR52N5, OXGR1, PCDHGA9, PCTP, PENK, PGAM4, PHF19, PI15, PLA2G4B,
PLEKHA5, PLGLB2, PPME1, PPP1R3C, PRCD, PRR22, PSMA8, PTGDR2, RAB43, RAD51AP2, RAD9B, RAMACL, RANBP3L, RASGRF2, RBKS, RDH16, RGPD4, RGS8, RHCG, RNASE8, ROBO4, RUMY2, S100A3, SERTM1, SIRPB2,
SLC10A5, SLC17A3, SLC26A1, SLC52A1, SLC8A3, SMIM10L2B, SOHLH1, SPART, SPATA22, SPDYC, SPDYE9, SPINK1, SPINT4, TAF9B, TBX20, TCN1, TEX12, THSD8, TMC8, TMEM151A, TMEM176A, TMEM41B, TMPRSS11D, TNFRSF6B, TNFSF4,
TSGA10IP, TUSC2, ULK4, USP50, VAV1, WDFY4, YIPF7, ZBTB42, ZNF487, ZNF503, ZPR1
